# fulvestrant-7490

Organism: Homo sapiens
Source: Harmonizome dataset CMAP Signatures of Differentially Expressed Genes for Small Molecules
Set type: small molecule perturbation
Association: gene-small molecule associations by differential expression of gene following small molecule perturbation
Measurement: gene expression by microarray

Increased expression (100):
APBB2, ARHGEF2, ARNT, ATP2A3, BCL2L1, BLNK, BLTP1, BTBD7, BTG2, CA5BP1, CCNG2, CD3D, CFLAR, COL1A1, CSNK1G1, CYP1A1, DEF6, DGCR2, DXO, EPHA3, ESR1, FEM1B, FGFR2, FKBP10, FLOT1,
FLOT2, FNDC3A, FNTB, GAMT, GK, GLYR1, GM2A, GPER1, GRM4, HERC3, HIPK3, HP1BP3, IGHM, IKZF1, IL1A, ING4, INPP4A, ITFG2, KAZALD1, KDELR3, KIF22, KIR2DL3, KMT5A, LIMCH1, LOC257152,
LRRC14, LSS, LTBP4, MAPRE3, MCL1, MDFI, MDM2, MED20, NCOA2, NF1, NPIPB3, OGFR, OSBPL7, PBXIP1, PCLO, PDCD6, PLEKHF1, PML, PRLR, PSD4, PTK7, RARG, RNF6, RRP12, SAT1,
SENP7, SLC48A1, SNAP23, SNCA, SPAG8, SPTLC1, STAT2, STIP1, STMN1, STON1, TAF7L, TBC1D5, TLE1, TM4SF1, TMEM259, TOX4, TPP1, TRIM23, TSC22D3, WDR1, ZDHHC17, ZNF350, ZNF532, ZNF639, ZSCAN31

Decreased expression (98):
- APOC4 (apolipoprotein C4)
- ARC (activity regulated cytoskeleton associated protein)
- ARTN (artemin)
- BARX2 (BARX homeobox 2)
- BCL11B (BCL11 transcription factor B)
- BFSP1 (beaded filament structural protein 1)
- CCDC88C (coiled-coil and HOOK domain protein 88C)
- CCND1 (cyclin D1)
- CD48 (CD48 molecule)
- CDC42EP1 (CDC42 effector protein 1)
- CHSY1 (chondroitin sulfate synthase 1)
- CIDEC (cell death inducing DFFA like effector c)
- CST6 (cystatin E/M)
- CXCL12 (C-X-C motif chemokine ligand 12)
- DAPP1 (dual adaptor of phosphotyrosine and 3-phosphoinositides 1)
- DEFA4 (defensin alpha 4)
- DFFB (DNA fragmentation factor subunit beta)
- DPF1 (double PHD fingers 1)
- EGR3 (early growth response 3)
- ENTR1 (endosome associated trafficking regulator 1)
- FAM110B (family with sequence similarity 110 member B)
- FER (FER tyrosine kinase)
- FHL2 (four and a half LIM domains 2)
- FJX1 (four-jointed box kinase 1)
- FOSL1 (FOS like 1, AP-1 transcription factor subunit)
- GATA4 (GATA binding protein 4)
- GJA1 (gap junction protein alpha 1)
- GPR157 (G protein-coupled receptor 157)
- GPR21 (G protein-coupled receptor 21)
- GREB1 (growth regulating estrogen receptor binding 1)
- GRPR (gastrin releasing peptide receptor)
- GSTCD (glutathione S-transferase C-terminal domain containing)
- H1-3 (H1.3 linker histone, cluster member)
- H4C3 (H4 clustered histone 3)
- HHAT (hedgehog acyltransferase)
- HOXA3 (homeobox A3)
- HROB (homologous recombination factor with OB-fold)
- IER3 (immediate early response 3)
- IGFBP4 (insulin like growth factor binding protein 4)
- IL17RB (interleukin 17 receptor B)
- ITGA2 (integrin subunit alpha 2)
- JAK2 (Janus kinase 2)
- KDM8 (lysine demethylase 8 (putative))
- KIT (KIT proto-oncogene, receptor tyrosine kinase)
- KLF10 (KLF transcription factor 10)
- MAK (male germ cell associated kinase)
- MAP6D1 (MAP6 domain containing 1)
- MFSD6 (major facilitator superfamily domain containing 6)
- MICB (MHC class I polypeptide-related sequence B)
- MNMIP1 (manchette microtubule inner protein 1)
- MPPED2 (metallophosphoesterase domain containing 2)
- MYBL1 (MYB proto-oncogene like 1)
- NFE2L3 (NFE2 like bZIP transcription factor 3)
- NKAIN1 (sodium/potassium transporting ATPase interacting 1)
- NOL10 (nucleolar protein 10)
- NPY1R (neuropeptide Y receptor Y1)
- NRDE2 (NRDE-2, necessary for RNA interference, domain containing)
- ONECUT2 (one cut homeobox 2)
- OR7E47P (olfactory receptor family 7 subfamily E member 47 pseudogene)
- PAIP2B (poly(A) binding protein interacting protein 2B)
- PDE8B (phosphodiesterase 8B)
- PIPOX (pipecolic acid and sarcosine oxidase)
- PLEKHB1 (pleckstrin homology domain containing B1)
- PMAIP1 (phorbol-12-myristate-13-acetate-induced protein 1)
- PPP1R9A (protein phosphatase 1 regulatory subunit 9A)
- PTGER2 (prostaglandin E receptor 2)
- PTGES (prostaglandin E synthase)
- RAB11FIP5 (RAB11 family interacting protein 5)
- RAPGEFL1 (Rap guanine nucleotide exchange factor like 1)
- RASGRP1 (RAS guanyl releasing protein 1)
- RASIP1 (Ras interacting protein 1)
- RASSF8 (Ras association domain family member 8)
- RBL1 (RB transcriptional corepressor like 1)
- RHBDD3 (rhomboid domain containing 3)
- RLN1 (relaxin 1)
- SAYSD1 (SAYSVFN motif domain containing 1)
- SGK1 (serum/glucocorticoid regulated kinase 1)
- SLC25A21 (solute carrier family 25 member 21)
- SLC44A1 (solute carrier family 44 member 1)
- SLC66A1 (solute carrier family 66 member 1)
- SMAD7 (SMAD family member 7)
- STC2 (stanniocalcin 2)
- STXBP5L (syntaxin binding protein 5L)
- SULT1B1 (sulfotransferase family 1B member 1)
- SYBU (syntabulin)
- SYNE3 (spectrin repeat containing nuclear envelope family member 3)
- SYNPO (synaptopodin)
- TCP11 (t-complex 11)
- TCTN2 (tectonic family member 2)
- TMCC2 (transmembrane and coiled-coil domain family 2)
- TMEM183A (transmembrane protein 183A)
- TMEM62 (transmembrane protein 62)
- TMPRSS3 (transmembrane serine protease 3)
- TMPRSS4 (transmembrane serine protease 4)
- TUT1 (terminal uridylyl transferase 1, U6 snRNA-specific)
- UCHL1 (ubiquitin C-terminal hydrolase L1)
- USP36 (ubiquitin specific peptidase 36)
- ZNF205 (zinc finger protein 205)
